Organism: Rattus norvegicus
Source: Enrichr library DrugMatrix
Set type: genes differentially expressed in rat or human cells and tissues after a compound
Resource: https://ntp.niehs.nih.gov/drugmatrix/

Up-regulated or higher (296):
Aadac, Abi1, Acaa1b, Acaa2, Acadl, Acadm, Acads, Acadvl, Acat1, Acox1, Acsl1, Acsl3, Acsl4, Actl6a, Acyp1, Adh1c, Adh4, Adh7, Adhfe1, Adora3, Adtrp, Auh, Aifm1, Aig1, Akr1a1,
Akr1c14, Akr7a3, Alb, Aldh3a2, Ankrd13c, Anp32a, Asic3, Tat, Atp5mc3, Atp5pb, Azgp1, Baat, Bckdhb, Bet1, Bsg, C5l1, Calm2, Calm3, Cbr4, Cd36, Cdk1, Cdkn3, Cebpa, Cela1, Cept1,
Ces1c, Chkb, Churc1, Cidea, Cisd1, Cldn3, Clpx, Clu, Cmbl, Cmpk1, Commd6, Cops9, Coq5, Cox5a, Cox7a2l, Cox7b, Cpq, Cpt1a, Cpt2, Crat, Crem, Crot, Csad, Cth, Cxcl9,
Cyb5a, Cyb5b, Cycs, Cyp2a2, Cyp2c22, Cyp2e1, Cyp3a18, Cyp3a23-3a1, Cyp7a1, Dctpp1, Decr1, Depp1, Dhdds, Dhrs1, Diaph1, Dnaja2, Dpyd, Dram2, Dstn, Dusp7, Echdc2, Echs1, Eci3, Ehhadh, Eif2s1,
Eif4a1, Enc1, Enpp2, Ephx1, Ephx2, Esd, Exosc4, Fabp1, Fabp7, Fads1, Fads2, Fahd2a, Fth1, Gdi2, Gfm1, Glod5, Glyatl2, Got2, Grpel1, Gstm1, Hacl1, Hadh, Hadhb, Hao2, Hibadh,
Hmga2, Hmgcs1, Hprt1, Hsd17b10, Hsd17b12, Hspb8, Hspe1, Icam1, Inmt, Isca1, Isca2, Kansl1l, Katnbl1, Kdelr1, Kgd4, Kifc1, Kynu, Lactb2, Ldhal1, Lias, LOC120102456, LOC302085, Lsm5, Map2k5, Mcee,
Mcrip2, Mdh2, Me1, Mgmt, Mpc1, Mrpl14, Mrpl15, Mrpl16, Mrpl28, Mrpl32, Mrpl41, Mrpl50, Mrpl9, Mrps12, Mrps16, Mrps18b, Mrps25, Mrps33, Mrps5, Msrb1, Mtarc1, Myh9, Nae1, Ndufa3, Ndufa5,
Ndufb8, Ndufv2, Nedd8, Nfe2l2, Ninj1, Nipsnap3a, Nit2, Nlgn2, Nptxr, Nrep, Nudt7, Orm1, Otc, Pabir1, Pbld1, Pdcd6ip, Pdia5, Pdlim1, Pecr, Perp, Pex11a, Pfdn1, Pfdn5, Pfkfb1, Pgk1,
Pgrmc2, Pitrm1, Plrg1, Pmpca, Pmvk, Pnpla2, Popdc2, Ppcs, Ppp1cb, Ppp4r3a, Prdx1, Prph, Psma1, Psma2, Psma4, Psma5, Psmb3, Psmb7, Psmc1, Psmc2, Psmd3, Pxmp4, Rbis, Rdh16, Retsat,
Rnf217, Rnf7, Rpl12, Rps20, Samm50, Sar1b, Sccpdh, Scp2, Sdhb, Sdhd, Sec22b, Selenbp1, Selenof, Selenoi, Sephs2, Serpina3c, Serpina3m, Shmt2, Skic8, Slc16a1, Slc25a20, Slc27a2, Slc44a4, Sod2, Spc24,
Spp2, Srsf3, Stmn1, Suclg1, Sult1e1, Tacr1, Tars1, Tbca, Tbce, Tfam, Timm10, Timm10b, Timm13, Timm21, Tln2, Tmem14c, Tmem205, Tmem223, Tmem256, Tmt1a, Tprg1l, Trap1, Tsku, Tuba1b, Tubb4b,
Txn1, Txnip, Ube2b, Ube2l6, Ubqln1, Ugdh, UGT1A6, Ugt2b15, Uqcrc2, Usp5, Vamp4, Vdac2, Vmp1, Vnn1, Vps35l, Vps51, Vrk3, Ybx1, Ywhah, Zfp260, Zfp354a

Down-regulated or lower (304):
A2m Abca8a Abcb11 Abcc2 Abhd2 Acly Acox2 Acss2 Adipor2 Adora1 Adss2 Aif1 Akr1d1 Alad Alcam Amacr Amfr Anapc11 Ang Ap2m1 Apcs Apoa1 Apoa2 Apoa5 Apoc1
Apoe Arf5 As3mt Asgr1 Atf3 Atp5f1c Atp5mc1 Atp5po Atp6ap2 Atp6v0b Atp6v1c1 Avpr1a Bach1 Bag3 Bri3 Btg2 C1qa C1qb C1qc C1s C2 C3 C4bpb C9 Ca3
Ca5a Canx Cavin3 Ccdc47 Ccdc80 Ccl6 Cd14 Cd302 Cd74 Cdc50a Cdh1 Cdip1 Cdo1 CES5 Cfi Chac1 Cideb Clp1 Col4a1 Copz1 Cp Cpb2 Cpn1 Crb3 Cuta
Cxcl1 Cxcl12 Cxxc5 Cyp1a2 Cyp2c11 Cyp2c6 Cyp2f4 Cyp4f6 Ddx6 Dgat2 Dio1 Dlc1 Dmgdh Dnajc3 Dnase1l3 Dpp4 Dpys Ebpl Eef1b2 Eef1g Eef2 Emc3 Ethe1 Ets2 F10
F5 Fbp1 Fbxw5 Fcna Fetub Fgb Fkbp11 Fmo5 Fos Ftcd G0s2 G6pc1 Gabarap Gadd45a Gamt Gbe1 Gda Gdf15 Gjb1 Gk Glul Gne Gnpnat1 Gspt1 Gsta2
Gucy1b2 Gusb Hal Hmgn1 Hp Hrg Hsbp1 Hsd17b2 Hsd17b6 HSD3B Hsd3b7 Hspa5 Hspa8 Hspb3 Ibsp Id2 Id3 Ier2 Insig2 Itih3 Itih4 Jun Junb Kat2b Klf6
Pnp Kmo Laptm4b Lcat Ldha Lipc Lman1 LOC120101643 Lrp6 Ltbp4 Lyve1 Man1a1 Manf Marchf6 Mat1a Mgat4b Mgst1 Mif Mrfap1 Mrps35 Msl2 Msmo1 Mtarc2 Mtch2 Mxd4
Ndufb10 Ndufb11 Ndufb7 Nfib Nipsnap1 Nlrp6 Npc2 Nr0b2 Nsdhl Ntmt1 Nupr1 Oaf Os9 Osgin1 P4hb Pah Papss2 Pck1 Pdia3 Peli1 Pemt Pgam1 Pgap6 Pigr Pitpnb
Plaat3 Plg Plk2 Plpp3 Pnrc1 Pon1 Pon2 Ppp1r3c Prkd3 Prlr Prodh2 Psmg1 Pts Pttg1ip Pxmp2 Pyroxd2 Qprt Rab5if Rack1 Raly Rarres2 Rbm8a Rbp1 Reln RGD1561181
RGD1564906 RGD1565157 RGD1565889 Rnase4 Rnaset2 Rnf10 Rnf19a Rpl10 Rpl10a Rpl23 Rpl29 Rpl32 Rpl6 Rps11 Rps15 Rps17 Rps3a Rps6 Rps8 RT1-Da S100a16 Sdc2 Sec11a Secisbp2l Selenop
Selenow Serf2 Serpina10 Serpina3n Serpind1 Serping1 Sert1 Shfl Slc22a1 Slc22a18 Slc25a25 Slc37a4 Slc38a3 Slc39a8 Slc40a1 Slco2b1 Smpd1 Sod1 Sparc Srd5a1 Srsf5 St3gal6 Stac3 Stt3b Sult1a1
Sult2a1 Swi5 Thnsl2 Tm4sf4 Tmed10 Tmed9 Tmem176a Tmem50a Tpcn1 Tpt1 Tram1 Tsc22d1 Tspan31 Tyrobp Ugp2 Unc5a Upb1 Uqcrh Urah Use1 Vegfa Vkorc1 Vtn Wbp1l Xpo7
Zeb1 Zfand6 Zfp36 Zfp36l1

Gene list: Bis(2-Ethylhexyl)Phthalate-1000 mg/kg in Corn Oil-Rat-Liver-3d
